BRD-K24251672
Homo sapiens, Harmonizome dataset LINCS L1000 CMAP Chemical Perturbation Consensus Signatures

Set type: small molecule perturbation
Association: gene-small molecule associations by differential expression of gene following small molecule perturbation
Measurement: gene expression by L1000 assay

Increased expression (60):
SLC25A14 TES KRT9 TARBP1 IKBKG PART1 MAN2B1 CLCN6 SGSH SYNGR3 REEP5 PERP SFRP5 TSNAXIP1 SFI1 COL18A1 ADAP2 PROC TBC1D8 SCRN1 BACH1 CDSN RASAL1 SLC8A2 ALOXE3
TBX19 IGF2BP3 KIAA0513 KIF14 UBIAD1 LCE2B CIDEA GABRB2 LHX3 IL16 CFAP410 L1CAM STEAP1B SIT1 DSC1 ELK4 TBXT ELF4 DSG1 NPAS2 RAMP3 AQP5 G6PC2 GRAP2 SPEN
TMEM53 CFAP45 FCMR CELA3B KLK7 AADAC GAL3ST4 POR CPB1 AACS

Decreased expression (68):
CCNB1, MNAT1, PGF, ZDHHC6, PIP4K2B, P4HA2, MT1E, SMAD9, GRM5, DCX, HGF, FXR1, BAIAP2L2, SEPTIN4, MT1X, PCGF2, TMEM156, NSA2, TRIP13, TUBA1B, GNAS, DUOX2, ADCY8, EBNA1BP2, PCDHA2,
GFM1, DGKI, FAM135A, TBCA, ZBED4, MAGEA8, ADIRF, RNF114, SEMA3E, CXXC4, SMAD7, HAS2, TBX3, DDX39A, PREP, MORC1, TUBA1C, FAM13C, NSUN5, FASTKD5, CDADC1, ADAMTS5, SSPN, DPEP1, MAVS,
ZNF22, NEIL1, IFNW1, CHRNB3, LRRTM4, CSRP1, MTRR, MAML3, CRTAP, ZNF302, KIAA0408, MXRA7, RBM28, EIF2B1, AGGF1, DIMT1, FERMT1, FGF1
